Organism: Homo sapiens
Source: Enrichr library LINCS L1000 Chem Pert
Set type: genes differentially expressed after treatment with a drug or compound
Resource: https://clue.io/

Up-regulated or higher (113):
ACAA2 ACO2 ADH5 AK2 AMZ2 ANXA2P1 APBA1 AQP1 ARHGAP19 ARHGAP22 ARHGAP33 ARHGAP35 ARID4B ARID5B ARIH1 ARL6IP1 ATG12 ATP2B3 ATP6V0E1 ATRX BCLAF1 BMP10 C11orf71 C1orf35 CACNG5
CD44 CDC14B CDKN2A CDKN2D CEP76 CHD8 CLDN15 CMPK1 COCH CORO1A CPNE3 CYP51A1 DECR2 DGCR11 DICER1 DMWD DTNA DYNC1LI2 EN1 FAM184A FAM53B FBLN2 GLP2R GYS1 HAVCR1
HDGFL3 HNF4G HNRNPH2 HOMER2 HSPG2 HTR5A HUS1 IFT74 IGF2R IGFBP1 IGHM INF2 INO80B ITCH KAT7 KHDRBS3 L1CAM LAP3 LDLRAP1 LHCGR LRP3 MEIS3P1 MELK MLN MPP3
MSX1 MVB12B NBR1 NCR3 NEU2 NIPSNAP1 NOTCH1 NPAS2 NPRL2 NR0B2 NRG1 ODAD2 OR7E47P P2RY2 PKLR PKP3 POU5F1P4 PRCP PRY PWP1 RAB11FIP2 RBCK1 SIRT3 SLC27A3 TAF6
TBC1D1 TNFRSF11B ULK2 UTP14A XBP1 ZC3H7B ZNF586 ZRSR2 ZSWIM1 ZWILCH ZWINT ZXDB ZXDC

Down-regulated or lower (31):
AP3S2, BNIP3L, SCARB1, COPB2, ABCC3, DPY19L2P2, PLSCR1, FKBP4, CRYZL1, CNOT4, FAT1, ICAM1, PMM2, CPNE6, COLGALT2, SQOR, ZNF821, IMPG1, KNOP1, TRAPPC3, DPM3, NR4A3, DNPH1, PLA2G4A, IPO13,
CIB2, LRP10, CLEC1B, NPEPL1, CEP83, CD207

Gene set: CPC006 A673 6H-tl hras26 brd-k01877528-10.0
